Organism: Mus musculus
Source: Enrichr library HDSigDB Mouse 2021
Set type: gene signatures collected for Huntington's disease research
Resource: https://www.hdinhd.org/

Genes (981):
Abi1 Abi2 Abi3bp Abl2 Ablim2 Acap3 Ace Ackr2 Actg1 Actn1 Actn2 Actr3b Acvr1 Acvr1c Acvrl1 Acy1 Adamts3 Adar Adarb1 Adcy3 Adcy5 Adcy9 Add2 Adgrb2 Adgrl1
Adora2a Adra2c Aff3 Agap2 Agap3 Agfg2 Ago4 Ajap1 Ajm1 Akap11 Akap5 Akap9 Akt3 Amz1 Ankk1 Ankrd33b Ankrd35 Ankrd50 Ankrd63 Anks1b Ano2 Ano3 Anxa8 Ap1ar Ap1s1
Arel1 Arf3 Arg2 Arhgap10 Arhgap20 Arhgap27 Arhgap32 Arhgap33 Arhgdib Arhgef15 Arhgef2 Arhgef9 Arl4d Arpp19 Arpp21 Asb2 Asic1 Asphd1 Asphd2 Ass1 Atf6 Atl2 Atp2a2 Atp2b1 Atp2b2
Atp8b2 Atxn1 Auts2 Avpi1 Axdnd1 B3gnt2 Bag5 Baiap2 Bank1 Baz1a Bcl11b Bcl7a Bcr Blvrb Bmp2 Brinp1 Brinp2 Brwd1 C1qtnf4 C2cd2l Cacna1c Cacna1e Cacna1i Cacna2d3 Cacnb1
Cacnb2 Cacng1 Cacng2 Cacng3 Cacng4 Calm1 Calm2 Calml4 Caln1 Camk1d Camk1g Camk2a Camk2b Camk2n1 Camk4 Camkk1 Camkk2 Camkv Camsap1 Cap1 Carm1 Cbr3 Ccdc149 Ccdc187 Ccdc92b
Ccl7 Ccm2 Ccno Ccr6 Cd274 Cd4 Cdc42ep3 Cdh4 Cdh8 Cdh9 Cdhr1 Cdk17 Cdk19 Cdk5r1 Cdk5r2 Cdkl5 Cebpa Celf1 Cep126 Cers6 Chchd4 Chgb Chn1 Chrm1 Chrm4
Chrna4 Chrna7 Chst1 Chst11 Chst15 Chtf8 Ciart Cimip2c Cit Cldn11 Clec12a Clip4 Clmp Clspn Clvs1 Cmpk2 Cmya5 Cnih2 Cnksr2 Cnr1 Cnst Cntn4 Cntn5 Cntnap1 Cntnap3
Cobl Coch Col19a1 Col6a1 Copg1 Cplx2 Cpne5 Cpne9 Cracdl Crispld1 Crispld2 Crocc Crtc1 Crybg1 Crybg3 Csmd1 Csrnp1 Cttnbp2 Ctxn1 Cx3cl1 Cyfip2 Cyld Cyp46a1 Dab2ip Dagla
Dapk1 Daxx Dclk1 Dclk3 Dcp2 Ddi2 Ddn Ddx24 Dek Dgat2 Dgkb Dgkh Dgki Dgkz Dhcr24 Dhrs3 Diaph2 Diras2 Dlg2 Dlg4 Dlgap2 Dlgap3 Dmkn Dmtn Dnah1
Dnajc2 Dnajc7 Dnmt3a Doc2b Dock3 Dock4 Dok4 Dpf1 Dph5 Drd1 Drd2 Dtnb Dusp1 Dusp14 Dusp7 Dym Dynll1 Dzank1 Efcc1 Efnb2 Efr3b Egr1 Egr3 Egr4 Elapor1
Elmod1 Eml5 Enc1 Enox1 Epb41l1 Epha8 Epop Eppk1 Epyc Erc2 Ercc6 Erf Erich3 Erlin1 Etnppl Fam110b Fam135b Fam163b Fam184b Fam20c Fam219a Fam78a Fbln5 Fbxl16 Fdft1
Fdps Ffar3 Fgf14 Fgf3 Fibcd1 Fkbp5 Flrt3 Flywch1 Fmnl1 Fnbp1l Foxg1 Foxo1 Foxp1 Frmd6 Frmpd2 Frrs1l Fsbp Fst Fstl4 Fzd3 Gabra4 Gabrd Gadd45g Gal3st3 Galnt17
Galnt18 Garem1 Gas7 Gask1b Gcnt2 Gdpd5 Gfod1 Gga2 Gga3 Ghitm Gipc2 Git1 Glcci1 Gmeb1 Gmpr Gnal Gnb5 Gng7 Gnl1 Gpcpd1 Gpr139 Gpr155 Gpr158 Gpr26 Gpr6
Gpr63 Gpr83 Gpr88 Gprin3 Gpx6 Gria1 Gria2 Gria3 Grid1 Grik2 Grik3 Grin1 Grin2a Grin2b Gripap1 Grm1 Grm4 Grm5 Gsg1l Gsk3b Gzf1 Hecw2 Hipk4 Hlf Hmga1
Hmgcr Hmgcs1 Homer1 Hpca Hpcal4 Hps4 Hras Hrh3 Hrk Hs3st2 Hs6st3 Hspb1 Hsph1 Htr1b Htr1d Htr2a Htr4 Htt Hvcn1 Icam5 Id4 Ido1 Ier5 Ier5l Ifih1
Ifit2 Ifit3 Ifrd1 Ifrd2 Igf2 Igfbp4 Igfbp6 Igsf8 Igsf9 Igsf9b Il17rc Il20ra Il33 Il34 Ilrun Impdh1 Impg1 Inf2 Inhba Inka2 Inpp4a Inpp5j Insig1 Insyn1 Ippk
Iqgap2 Irf2bpl Isg15 Itga5 Itga9 Itih3 Itpka Itpr1 Ivns1abp Jade2 Jag1 Jakmip1 Jcad Josd1 Jph3 Jph4 Junb Kalrn Kazn Kbtbd11 Kcna1 Kcna4 Kcna5 Kcnab1 Kcnb1
Kcnd2 Kcnf1 Kcnh1 Kcnh3 Kcnh4 Kcnh5 Kcnh7 Kcnip2 Kcnip3 Kcnj11 Kcnj2 Kcnj4 Kcnk13 Kcnk2 Kcnq2 Kcnq3 Kcnq5 Kcnt1 Kcnv1 Kctd1 Kctd16 Kctd17 Kdm3a Kdm4b Kdm7a
Kif17 Kif5c Kit Klf16 Klf9 Klhl2 Klhl34 Klhl40 Klk8 Krt10 Krt222 Krt9 Ksr2 Lamp5 Lcat Ldha Ldlrad4 Lgi4 Limd2 Lin7b Lingo3 Llph Lmo2 Lmtk2 Lonrf1
Lpcat4 Lrrc10b Lrrc32 Lrrc34 Lrrc4c Lrrc7 Lrrk2 Lrrn2 Lrrtm1 Lrrtm3 Lrtm2 Lynx1 Lyst Lzts1 Lzts3 Madd Mafa Maff Man1c1 Man2a1 Map3k10 Map3k3 Mapk1 Mapk14 Mapk4
Mapk8 Marchf4 Mark2 Mas1 Mast3 Mbtps1 Mcf2l Mchr1 Mcm3ap Mctp1 Me2 Mef2d Mei4 Meis2 Mgat4b Mgat5b Mink1 Mmp17 Mn1 Mpp1 Mrtfa Mrtfb Msmo1 Mtcl1 Mtus2
Muc13 Mx2 Mxd1 Myd88 Myh10 Myh7 Myh7b Myo1b Myo3b Myo5b Myo5c Myt1l N4bp1 N4bp3 Nab2 Nanos1 Nat14 Nat8l Nbea Ncdn Nckap1 Ncs1 Ndfip2 Ndrg4 Necab2
Nedd4l Neto1 Neto2 Nexn Nfkbiz Ngef Nhsl2 Niban2 Nin Nlgn1 Nmnat2 Nod1 Nod2 Nomo1 Npas2 Nphp4 Nptn Nptx1 Nptx2 Nptxr Nr1d1 Nr4a3 Nrep Nrg2 Nrgn
Nrxn3 Nsg1 Ntrk3 Nub1 Nus1 Obscn Oga Ogfr Ogfrl1 Osbp2 Osbpl8 Otud7a Otulinl P4ha1 Pacs1 Pak6 Papln Paqr9 Pcbp3 Pcdh17 Pcdh7 Pcdhb16 Pcdhga6 Pcdhga8 Pcdhgb2
Pcdhgb6 Pcp4 Pcp4l1 Pcsk2 Pde10a Pde1b Pde2a Pde4b Pde7b Pde8b Pdp1 Pdpk1 Pdxk Pdyn Pdzd2 Peg13 Penk Per1 Per2 Pfkm Pfkp Pgbd5 Pgrmc2 Phactr1 Phc2
Phex Phf24 Phyhip Pi4k2a Pik3c2b Pitpnm2 Pitpnm3 Pja2 Pkig Pknox2 Plcb1 Plch2 Plcxd1 Pld3 Plekha5 Plekha6 Plekhg5 Plk2 Plk5 Plppr1 Plvap Plxdc1 Plxna2 Plxnd1 Pmepa1
Pml Pnp Pou3f1 Ppargc1b Ppp1ca Ppp1r12c Ppp1r13b Ppp1r16b Ppp1r1a Ppp1r1b Ppp1r2 Ppp1r37 Ppp1r7 Ppp1r9a Ppp1r9b Ppp2r2a Ppp2r2c Ppp2r5d Ppp3ca Ppp3r1 Ppp4r4 Ppp6r1 Pptc7 Prkag2 Prkar2b
Prkcb Prkce Prkcz Prmt8 Proz Prph Prrt3 Psd Ptcd1 Ptch2 Ptchd1 Pthlh Ptk2b Ptpn5 Ptpn7 Ptx3 Pwwp2a Pwwp2b Pxdn R3hdm4 Rab15 Rab3ip Rab40b Rab40c Rab6b
Radil Ralgps2 Ranbp2 Rap1gap Rap1gap2 Rap2b Rapgef2 Rapgefl1 Rarb Rasd2 Rasgef1a Rasgef1b Rasgef1c Rasgrp1 Rasgrp2 Rasip1 Rasl10b Rbck1 Rbfox1 Rbfox3 Rbm12 Rbm43 Rbp4 Rcan1 Reep1
Rem2 Rerg Rgs14 Rgs2 Rgs4 Rgs7bp Rgs8 Rgs9 Rhbdl3 Rhobtb2 Ric8b Rims1 Rin1 Rmnd5a Rnf112 Rnf150 Rnf157 Rnf169 Rnf31 Rnf6 Rnf8 Rock2 Ror1 Rpl22 Rps19
Rps6ka2 Rps6ka4 Rps6ka5 Rps6kl1 Rpusd1 Rragd Rsad2 Rspo1 Rtn4rl1 Rundc1 Runx1t1 Rxrg Ryr1 Ryr2 Ryr3 S100pbp Sack1d Sacs Samd1 Sbno1 Sbsn Scamp1 Scarb1 Scmh1 Scn2b
Scn4b Scrn1 Scube3 Sdr39u1 Sec14l1 Sec14l3 Selenoi Sema7a Septin5 Serpina9 Serpine1 Sertad4 Sez6 Sfn Sgk1 Sh2d5 Sh3bgrl3 Sh3pxd2a Sh3rf2 Sh3rf3 Shank3 Shb Shisa7 Shisa9 Sik1
Sik2 Sipa1l1 Skil Slc16a6 Slc1a1 Slc22a3 Slc24a2 Slc24a4 Slc25a22 Slc25a25 Slc32a1 Slc4a11 Slc8a2 Slc8a3 Slc9a1 Slc9a2 Slc9a5 Slit3 Slk Slmap Smad3 Smad4 Smarcd1 Smarcd3 Smg5
Smpd3 Smurf1 Smyd5 Snca Snn Snph Sntb2 Snw1 Snx25 Socs2 Socs5 Socs7 Sorcs2 Sorcs3 Sowaha Sowahb Spata13 Spata2l Spats2 Speg Spin1 Spint1 Spock3 Spred1 Sra1
Srf Srgap1 Srm Srpk1 Srrm3 Srxn1 Ssbp3 Ssbp4 Sstr5 St3gal5 St8sia3 Stard10 Stard4 Stk26 Stk32a Stk32c Strn Stx1b Sub1 Sun2 Sv2c Syndig1 Syndig1l Syne1 Syngap1
Synpo Synpo2 Syt10 Syt12 Syt14 Syt2 Syt6 Syt9 Sytl5 Tacc1 Tagln Tamalin Tbc1d20 Tbc1d30 Tbc1d8 Tctn1 Tdrd7 Tdrp Tef Tenm2 Tesc Tgfa Tgm1 Them6 Thrsp
Thsd7a Tiam1 Tiam2 Tlcd3a Tlnrd1 Tmem121b Tmem131l Tmem132a Tmem132b Tmem158 Tmem184b Tmem200b Tmod1 Tmprss6 Tnc Tnik Tomm20 Tor3a Tpd52l1 Tpm1 Tpm2 Tpst1 Trafd1 Traip Trank1
Trerf1 Trex1 Trim37 Trim46 Trim9 Tsc22d1 Tspoap1 Tspyl5 Ttc19 Ttc3 Ttc9 Ttl Ttll11 Tuba4a Tubb6 Twnk Txnip Ube2l6 Ubqln4 Ubtf Unc13c Unc5a Unc79 Upb1 Upf2
Usp18 Usp28 Vat1l Vegfa Vti1b Vwa7 Wdr33 Wdr54 Wfs1 Wipf3 Wnt8b Wsb2 Wscd2 Xbp1 Yjefn3 Ypel2 Ywhaz Zbtb17 Zbtb18 Zbtb21 Zbtb7a Zbtb8a Zc3h12b Zfpm1 Zfyve28
Zmat4 Zmynd8 Znfx1 Znrf1 Zscan26 Zswim6

Set: Genes Down-Regulated In The Astrocytes Of zQ175 KI Mice Vs WT At 12 Month Old GSE124846
Study: GSE124846
